Organism: Mus musculus
Source: KnockTF
Method: differential expression after knockdown or knockout of a transcription factor or cofactor; direction is not given

Most changed genes, in the source's order (200):
Xist Ly6c2 Il7r Aif1 Plbd1 Cyp4f18 Lyz2 Ngp Cd180 Plac8 Lpxn Tgfbi Ms4a4c Tlr9 Lrrc25 Ccr2 Rnase6 Fcgr1 Mrap Klra2 Grap2 Slamf7 Tlr13 Ptafr Clec12a
Ccr1 Lgals3 Ms4a6c Alox5ap Cd52 Apoc1 Naip2 Ifi30 Ccl12 Slamf9 S100a9 Clec2i AB124611 Fgl2 Ctss Arl11 Ms4a6d S100a4 Itgb7 F13a1 Ddx3y Ctsh Fcgr4 Ly6i Tlr7
Mpo Themis2 Bin2 Apol6 Arg1 Lst1 Cd8b1 Hk3 Cybb Bst1 Slc4a1 Ms4a6b Itgb2 Runx3 Ccr5 Eif2s3y Cryba4 Havcr2 Saa3 Ifi205 Rgs1 Il1r2 Napsa Sash3 Il21r
Msr1 Elane Susd3 Plin2 Cxcr4 Gpr35 Gmfg Cmklr1 P2ry12 Slc11a1 Terc Actl10 Ctsc Nlrp1a Scgb3a1 Adam8 Naip6 Lsp1 Slfnlnc Tmco5a Pik3ap1 Fasl Hck A630001G21Rik C3ar1
Ikzf1 Fyb1 Cd200r1 Mir410 Mir222 C5ar1 Mpeg1 Sytl3 Clec4a2 Emp3 Folr2 Ptprc Tsix Adap2 Uty Ecm1 D630024D03Rik Mir343 Slfn4 Mir300 Irf5 Fcer1g Nckap1l Cd300lf Gpr65
Atp8b4 Lat2 Naip5 Cytip Cd53 Cyba Hcls1 Cd86 Rasal3 Hba-a1 Sp140l1 Fgr Epsti1 Cxcl16 Bcl2a1b Vmn1r74 Laptm5 Miat Ccl9 Arhgap30 Cyp27b1 Treml2 Nlrp1b Trim52 H2-Ab1
Dusp2 Fstl3 Haao AW112010 Xlr Csf2rb2 Ifi204 Tlr5 Il33 Ly96 H2-DMb1 Snx20 Arhgap9 Was Selplg Ptpn7 Acp5 Btn1a1 Or2z2 Gpr174 Itgal Ccl6 Dock2 Tmem181b-ps Capg
C6 Sp140 Cd84 Lag3 Tlr8 Myo1f H2-Eb1 Parvg Tagap Cd28 Unc93b1 Gna15 Tmem37 Pld4 Fgd2 Slfn2 Hspb1 Antxr2 Tnfrsf1b Coxfa4l3 Lair1 Pisd-ps1 Nes Mir9-1 Spta1

Perturbed factor: Irf8 (DataSet_11_292)
